# Gallic acid (hydrate)_A549

Organism: Homo sapiens
Source: Harmonizome dataset Tahoe Therapeutics Tahoe 100M Perturbation Atlas
Set type: drug perturbation
Association: gene-drug perturbation associations by differential expression of gene following drug perturbation
Measurement: gene expression by RNA-seq

Gallic acid (hydrate) perturbation in A549 cell line (Tahoe Therapeutics)

Increased expression (100):
- AKAP12 (A-kinase anchoring protein 12)
- FTL (ferritin light chain)
- RPLP1 (ribosomal protein lateral stalk subunit P1)
- GAPDH (glyceraldehyde-3-phosphate dehydrogenase)
- RPS6 (ribosomal protein S6)
- ACTG1 (actin gamma 1)
- FTH1 (ferritin heavy chain 1)
- PDE4D (phosphodiesterase 4D)
- IGFBP3 (insulin like growth factor binding protein 3)
- BHLHE40 (basic helix-loop-helix family member e40)
- CD55 (CD55 molecule (Cromer blood group))
- TPT1 (tumor protein, translationally-controlled 1)
- ERO1A (endoplasmic reticulum oxidoreductase 1 alpha)
- ANXA2 (annexin A2)
- MYO1E (myosin IE)
- RPL12 (ribosomal protein L12)
- ABTB2 (ankyrin repeat and BTB domain containing 2)
- EFNA5 (ephrin A5)
- BZW1 (basic leucine zipper and W2 domains 1)
- ERRFI1 (ERBB receptor feedback inhibitor 1)
- RPS19 (ribosomal protein S19)
- ZSWIM6 (zinc finger SWIM-type containing 6)
- THSD4 (thrombospondin type 1 domain containing 4)
- PHLDB2 (pleckstrin homology like domain family B member 2)
- RPLP0 (ribosomal protein lateral stalk subunit P0)
- S100A10 (S100 calcium binding protein A10)
- EPAS1 (endothelial PAS domain protein 1)
- GPRC5A (G protein-coupled receptor class C group 5 member A)
- PDLIM5 (PDZ and LIM domain 5)
- TKT (transketolase)
- USP3 (ubiquitin specific peptidase 3)
- CRIM1 (cysteine rich transmembrane BMP regulator 1)
- EXT1 (exostosin glycosyltransferase 1)
- PITPNC1 (phosphatidylinositol transfer protein cytoplasmic 1)
- VCL (vinculin)
- HSPA5 (heat shock protein family A (Hsp70) member 5)
- RPS8 (ribosomal protein S8)
- NRIP1 (nuclear receptor interacting protein 1)
- DCBLD2 (discoidin, CUB and LCCL domain containing 2)
- RASA2 (RAS p21 protein activator 2)
- YWHAZ (tyrosine 3-monooxygenase/tryptophan 5-monooxygenase activation protein zeta)
- RPL34 (ribosomal protein L34)
- RPL26 (ribosomal protein L26)
- RPL35A (ribosomal protein L35a)
- GNB1 (G protein subunit beta 1)
- HSPD1 (heat shock protein family D (Hsp60) member 1)
- ALCAM (activated leukocyte cell adhesion molecule)
- RPS24 (ribosomal protein S24)
- RPS16 (ribosomal protein S16)
- INTS6 (integrator complex subunit 6)
- RPL13A (ribosomal protein L13a)
- HIVEP2 (HIVEP zinc finger 2)
- NAP1L1 (nucleosome assembly protein 1 like 1)
- ZC3H12C (zinc finger CCCH-type containing 12C)
- RPS2 (ribosomal protein S2)
- RPL38 (ribosomal protein L38)
- GRB10 (growth factor receptor bound protein 10)
- AADAC (arylacetamide deacetylase)
- ST6GAL2 (ST6 beta-galactoside alpha-2,6-sialyltransferase 2)
- BAIAP2L1 (BAR/IMD domain containing adaptor protein 2 like 1)
- IER3 (immediate early response 3)
- SPAG9 (sperm associated antigen 9)
- MAML3 (mastermind like transcriptional coactivator 3)
- TGFBR1 (transforming growth factor beta receptor 1)
- RPL11 (ribosomal protein L11)
- ARIH1 (ariadne RBR E3 ubiquitin protein ligase 1)
- KLF6 (KLF transcription factor 6)
- FBXO11 (F-box protein 11)
- RPL35 (ribosomal protein L35)
- ARHGAP5 (Rho GTPase activating protein 5)
- USP53 (ubiquitin specific peptidase 53)
- LMO7 (LIM domain 7)
- RPS6KA3 (ribosomal protein S6 kinase A3)
- BMP6 (bone morphogenetic protein 6)
- LOXL2 (lysyl oxidase like 2)
- HERC4 (HECT and RLD domain containing E3 ubiquitin protein ligase 4)
- ARF1 (ARF GTPase 1)
- TRA2A (transformer 2 alpha homolog)
- NTN4 (netrin 4)
- KANK1 (KN motif and ankyrin repeat domains 1)
- RPL27A (ribosomal protein L27a)
- DUSP16 (dual specificity phosphatase 16)
- RFFL (ring finger and FYVE like domain containing E3 ubiquitin protein ligase)
- KRT18 (keratin 18)
- SRGAP1 (SLIT-ROBO Rho GTPase activating protein 1)
- RPL39 (ribosomal protein L39)
- TFPI2 (tissue factor pathway inhibitor 2)
- AGO2 (argonaute RISC catalytic component 2)
- RPS20 (ribosomal protein S20)
- SQSTM1 (sequestosome 1)
- HSP90B1 (heat shock protein 90 beta family member 1)
- DSPP (dentin sialophosphoprotein)
- SEMA4B (semaphorin 4B)
- LIMCH1 (LIM and calponin homology domains 1)
- COTL1 (coactosin like F-actin binding protein 1)
- RPS21 (ribosomal protein S21)
- PCSK5 (proprotein convertase subtilisin/kexin type 5)
- HMGA2 (high mobility group AT-hook 2)
- FBXL2 (F-box and leucine rich repeat protein 2)
- DOCK5 (dedicator of cytokinesis 5)

Decreased expression (100):
- UBC (ubiquitin C)
- SERPINE1 (serpin family E member 1)
- PABPC1 (poly(A) binding protein cytoplasmic 1)
- VIM (vimentin)
- PCBP2 (poly(rC) binding protein 2)
- TOP2A (DNA topoisomerase II alpha)
- RPS27A (ribosomal protein S27a)
- MT2A (metallothionein 2A)
- NDRG1 (N-myc downstream regulated 1)
- EEF2 (eukaryotic translation elongation factor 2)
- TXNRD1 (thioredoxin reductase 1)
- TMSB10 (thymosin beta 10)
- AXL (AXL receptor tyrosine kinase)
- CMIP (c-Maf inducing protein)
- MCL1 (MCL1 apoptosis regulator, BCL2 family member)
- HSP90AB1 (heat shock protein 90 alpha family class B member 1)
- FLNB (filamin B)
- POTEF (POTE ankyrin domain family member F)
- P4HB (prolyl 4-hydroxylase subunit beta)
- MYADM (myeloid associated differentiation marker)
- CD44 (CD44 molecule (IN blood group))
- SRRM2 (serine/arginine repetitive matrix 2)
- ARHGAP26 (Rho GTPase activating protein 26)
- ENO1 (enolase 1)
- RTN4 (reticulon 4)
- PKM (pyruvate kinase M1/2)
- DGKD (diacylglycerol kinase delta)
- CA12 (carbonic anhydrase 12)
- ZFP36L1 (ZFP36 like 1 zinc finger CCCH-type)
- ARL6IP1 (ARL6 interacting reticulophagy regulator 1)
- CENPF (centromere protein F)
- CYP24A1 (cytochrome P450 family 24 subfamily A member 1)
- DDX60L (DExD/H-box 60 like)
- LDHA (lactate dehydrogenase A)
- EIF4A1 (eukaryotic translation initiation factor 4A1)
- TM4SF1 (transmembrane 4 L six family member 1)
- ACTR2 (actin related protein 2)
- MT1X (metallothionein 1X)
- MAP1B (microtubule associated protein 1B)
- MSN (moesin)
- SPDYA (speedy/RINGO cell cycle regulator family member A)
- IGFBP4 (insulin like growth factor binding protein 4)
- EIF2AK2 (eukaryotic translation initiation factor 2 alpha kinase 2)
- FLNA (filamin A)
- POLR2A (RNA polymerase II subunit A)
- RNF213 (ring finger protein 213)
- MKI67 (marker of proliferation Ki-67)
- TRIM25 (tripartite motif containing 25)
- TPM3 (tropomyosin 3)
- TNIP1 (TNFAIP3 interacting protein 1)
- CALU (calumenin)
- AHNAK (AHNAK nucleoprotein)
- CCNL1 (cyclin L1)
- URI1 (URI1 prefoldin like chaperone)
- PRRC2C (proline rich coiled-coil 2C)
- ANKIB1 (ankyrin repeat and IBR domain containing 1)
- OAS3 (2'-5'-oligoadenylate synthetase 3)
- LAMA5 (laminin subunit alpha 5)
- C1D (C1D nuclear receptor corepressor)
- LTBP4 (latent transforming growth factor beta binding protein 4)
- ADAM9 (ADAM metallopeptidase domain 9)
- GGNBP2 (gametogenetin binding protein 2)
- HDGF (heparin binding growth factor)
- THOC2 (THO complex subunit 2)
- NPM1 (nucleophosmin 1)
- FAM107B (family with sequence similarity 107 member B)
- SLC38A2 (solute carrier family 38 member 2)
- EIF3M (eukaryotic translation initiation factor 3 subunit M)
- STAT1 (signal transducer and activator of transcription 1)
- IFI6 (interferon alpha inducible protein 6)
- ENO2 (enolase 2)
- SWAP70 (switching B cell complex subunit SWAP70)
- RBCK1 (RANBP2-type and C3HC4-type zinc finger containing 1)
- HSPA9 (heat shock protein family A (Hsp70) member 9)
- PDE4B (phosphodiesterase 4B)
- TBK1 (TANK binding kinase 1)
- PSME4 (proteasome activator subunit 4)
- PTGS2 (prostaglandin-endoperoxide synthase 2)
- ZMYND8 (zinc finger MYND-type containing 8)
- NRP1 (neuropilin 1)
- AKR1C2 (aldo-keto reductase family 1 member C2)
- SBF2 (SET binding factor 2)
- PDIA6 (protein disulfide isomerase family A member 6)
- BIRC6 (baculoviral IAP repeat containing 6)
- RIGI (RNA sensor RIG-I)
- PCM1 (pericentriolar material 1)
- SRPK1 (SRSF protein kinase 1)
- DSTN (destrin, actin depolymerizing factor)
- IBTK (inhibitor of Bruton tyrosine kinase)
- SMG6 (SMG6 nonsense mediated mRNA decay factor)
- CFLAR (CASP8 and FADD like apoptosis regulator)
- SFPQ (splicing factor proline and glutamine rich)
- PARP14 (poly(ADP-ribose) polymerase family member 14)
- SREK1 (splicing regulatory glutamic acid and lysine rich protein 1)
- SIN3A (SIN3 transcription regulator family member A)
- NAMPT (nicotinamide phosphoribosyltransferase)
- SRSF11 (serine and arginine rich splicing factor 11)
- SUPT5H (SPT5 homolog, DSIF elongation factor subunit)
- MX1 (MX dynamin like GTPase 1)
- GFPT1 (glutamine--fructose-6-phosphate transaminase 1)
